Set: CPC020 MCF7 24H-BRD-K45878950-10.0
Species: Homo sapiens
Database: Enrichr library LINCS L1000 Chem Pert
Set type: genes differentially expressed after treatment with a drug or compound
Resource: https://clue.io/

Up-regulated or higher (17):
DICER1, L1CAM, CAPRIN1, ANK1, NRSN2, RTN3, NRTN, HTR3A, ZNF329, XK, CEBPZ, HTR2C, MDN1, LAMA2, COPS7B, COPZ1, PIP4K2A

Down-regulated or lower (10):
ADCY2, CDHR1, BABAM2, TNFRSF4, SPAG7, MKNK1, GRTP1, GATA3, ZPBP, OXCT1
